Gene list: CRCGN012_HEPG2_24H:P05
Species: Homo sapiens
Database: Harmonizome dataset Carcinogenome Chemical Perturbation Carcinogenicity Signatures
Description: 3,3',5,5'-tetrabromobisphenol a 2.5 um perturbation at 24 h in HEPG2 (Carcinogenome)
Set type: small molecule perturbation
Association: gene-small molecule perturbation associations by differential expression of gene following small molecule perturbation
Measurement: gene expression by L1000 assay

Increased expression (23):
ABCC5, IKBKE, MOK, AMDHD2, HERC6, MYLK, BPHL, CIAO3, CCNA1, CSK, FZD7, CCL2, GSTZ1, TIAM1, GPER1, JADE2, EVL, TEX10, PCNA, TPD52L2, KIF14, FASTK, NOSIP

Decreased expression (32):
CDC25B, HSD17B11, TRIB3, ISOC1, DUSP6, MAPK13, GDF15, SLC7A5, WASHC4, ITGB1BP1, CD320, FIS1, RRP12, PRPF4, EGF, TLCD3A, AP3S1, HLA-DMA, PKIG, CYRIA, SETBP1, BSPRY, RALA, APOD, ADAMTS5,
SLC49A3, SYNGAP1, CLTB, OMD, TES, OLFML1, PDHX
